Gene set: CPC015 A375 6H-clobetasol propionate-10.0
Species: Homo sapiens
Database: Enrichr library LINCS L1000 Chem Pert
Set type: genes differentially expressed after treatment with a drug or compound
Resource: https://clue.io/

Up-regulated or higher (41):
- HTR5A (5-hydroxytryptamine receptor 5A)
- RPA1 (replication protein A1)
- PCM1 (pericentriolar material 1)
- SMYD3 (SET and MYND domain containing 3)
- IL17RC (interleukin 17 receptor C)
- NR0B2 (nuclear receptor subfamily 0 group B member 2)
- ZNF821 (zinc finger protein 821)
- USP15 (ubiquitin specific peptidase 15)
- CXCR5 (C-X-C motif chemokine receptor 5)
- HAVCR1 (hepatitis A virus cellular receptor 1)
- NPEPL1 (aminopeptidase like 1)
- NFKBIB (NFKB inhibitor beta)
- ADRB3 (adrenoceptor beta 3)
- SLC25A4 (solute carrier family 25 member 4)
- CYP1A2 (cytochrome P450 family 1 subfamily A member 2)
- LAP3 (leucine aminopeptidase 3)
- LGI1 (leucine rich glioma inactivated 1)
- NUDT7 (nudix hydrolase 7)
- NR0B1 (nuclear receptor subfamily 0 group B member 1)
- DDX4 (DEAD-box helicase 4)
- NOX4 (NADPH oxidase 4)
- REEP4 (receptor accessory protein 4)
- RREB1 (ras responsive element binding protein 1)
- ADH5 (alcohol dehydrogenase 5 (class III), chi polypeptide)
- TEX10 (testis expressed 10)
- NQO2 (N-ribosyldihydronicotinamide:quinone dehydrogenase 2)
- VEGFA (vascular endothelial growth factor A)
- ARID5B (AT-rich interaction domain 5B)
- KLHL27 (kelch like family member 27)
- DBI (diazepam binding inhibitor, acyl-CoA binding protein)
- ITIH4 (inter-alpha-trypsin inhibitor heavy chain 4)
- PLEKHH3 (pleckstrin homology, MyTH4 and FERM domain containing H3)
- C2CD2L (C2CD2 like)
- SFRP1 (secreted frizzled related protein 1)
- HNF4A (hepatocyte nuclear factor 4 alpha)
- DTNA (dystrobrevin alpha)
- NPHP4 (nephrocystin 4)
- TBC1D1 (TBC1 domain family member 1)
- DAPK1 (death associated protein kinase 1)
- DNMT1 (DNA methyltransferase 1)
- APOOL (apolipoprotein O like)

Down-regulated or lower (37):
ENPP1, NTRK2, AKT1, DSG2, CDKN2D, ADCY2, PPP2R5D, HADHA, NNT, DDX27, MTCL1, FZR1, COCH, ANK2, PSMA7, MYO1F, BNC2, BAZ2A, AMELY, TMCO1, ASMT, CD7, CEP135, DLEC1, CD55,
CLPTM1, RMC1, ARHGAP11A, CDC14B, BLVRA, RPL3, CMPK1, CDKN1A, AHNAK, BBS4, CARMIL1, USP22
